Set: ADCK3 knockdown 96h PC3
Species: Homo sapiens
Database: Enrichr library L1000 Kinase and GPCR Perturbations
Set type: genes differentially expressed after knockdown, knockout, mutation or overexpression of the named gene
Resource: https://clue.io/

Up-regulated or higher (300):
ACHE, ACOXL, ADGRV1, ADRA1A, AFF3, AGAP2, AGBL3, ALX3, AMBN, AMOT, ANKRD36BP2, AP4E1, ASCL2, ASXL1, ATF7, ATOH1, ATP8B3, AVPR1A, AVPR2, BMP3, BOK, BPNT1, BTC, BTN2A2, C13ORF41,
CACNA1B, CACNA1C, CAPN10, CAPN11, CAT, CATR1, CCAR2, CCDC22, CCDC57, CCL23, CD28, CDH20, CDH9, CDKL5, CDKN2A-AS1, CDKN2D, CEACAM21, CEP250, CFAP43, CFAP68, CHRNA4, CLDN11, CLDN14, CLEC16A, CMA1,
CRYAA, CYP19A1, CYP2U1, CYTH1, DCAKD, DELEC1, DKFZP434C153, DLGAP1, DLGAP2, DNAJC4, DRD3, E2F2, EEF1A1, ELAC1, EMX1, EPB41L4A, EPHA3, ESRRB, ETV2, EXOC6B, EXOSC1, FAM135A, FAM13C, FBXO4, FGF8,
FKRP, FLJ13224, FNDC8, FOXC2, FOXO4, FRAS1, FSCN2, GABRQ, GAGE1, GAPDH, GARNL3, GDNF, GH2, GIPR, GJA3, GJA9, GLRA1, GNRH1, GP5, GPR173, GPR25, GRAP, GRIK4, GRIN1, GRIN2D,
GRK1, GSC2, GTPBP10, GYPE, H2BC15, H4C13, H4C7, HAAO, HCRT, HCRTR1, HDAC6, HGC6.3, HIC1, HOXA10, HOXA6, HOXD9, HS3ST3B1, HUWE1, ICOSLG, IFNA1, IFNA2, IFNA8, IL4, IRGC, JAK3,
KCNK13, KIF25-AS1, KLK15, KNL1, KRT35, KRTAP4-7, KRTAP9-9, L3MBTL1, LATS1, LBX1, LOC100130354, LOC100130741, LOC100131532, LOC1720, LRRC3, LY6G6E, MAGEB3, MAGEB4, MAGEC3, MBL1P, MCF2L2, MGC4859, MLLT1, MORC1, MROH9,
MTMR10, MUSK, MVD, MVK, MYO7B, NDUFAF5, NEU2, NEUROG3, NOSIP, NOX3, NPY2R, NPY4R, NR2E3, NRDE2, NRG2, NSUN7, NYX, OCM2, OMP, OR11A1, OR2J2, OR2W1, OR3A2, OR7A10, PAX3,
PCDH11X, PCDHA10, PCDHB17P, PDE6C, PDGFB, PDHX, PDX1, PEX26, PEX5, PHLPP1, PIN1P1, PITX3, PKD2L2, PLA2R1, PLEKHH3, POU1F1, POU2F3, POU3F3, PPARA, PRDM5, PRDM9, PRKAA2, PRSS53, PRX, PSG3,
PTH, PTPN21, PTTG2, RAB40A, RAB9BP1, RAD21L1, RARS2, RASSF8, RAX, RBM6, RBMXL2, RELA, RFPL1, RND2, RNF121, ROBO4, ROS1, RPL41, RPS28, RPS4X, RS1, RXRB, S1PR2, SAA3P, SAMD14,
SBF1, SCAND2P, SCRT1, SEC14L4, SEMA3D, SIGLEC8, SIRT3, SLC11A2, SLC25A21, SLC25A42, SLC2A4, SLC30A4, SLC4A10, SMG7-AS1, SMIM2, SNTG2, SOX14, SP3P, SPACA1, SPAM1, SPATA31F2P, SPICE1, ST3GAL2, STAMBPL1, TAF6L,
TAS2R9, TAT, TBX10, TBX4, THPO, TLE6, TLL1, TLL2, TMEM59L, TNFSF18, TNP2, TP73, TRIM10, TRIM13, TRIM48, TRPC5, TRPM1, TSKS, TSPAN2, TUBA1C, ULK4, USP53, VENTXP1, VHL, VIPR2,
VPS28, WNT3, WNT6, XIST, ZBTB40, ZHX3, ZNF225, ZNF234, ZNF250, ZNF407, ZNF41, ZNF442, ZNF471, ZNF493, ZNF550, ZNF613, ZNF674, ZNF749, ZNF76, ZNF80, ZNF81, ZPR1P1, ZSCAN12, ZSWIM8, ZXDB

Down-regulated or lower (299):
COQ8A, CPA1, SLC28A2, PNLIPRP2, GAS8-AS1, MYH6, GRK2, CYLC2, MTSS1, MEPE, HAP1, OR1F1, CPNE3, CYP2F1, SCIN, TRDN, TOP3A, FOXN3-AS2, CCDC87, KCND1, EDEM3, CBLIF, CHRM2, NOS1, SLC39A9,
PTPRJ, FBXO40, CACNA2D1, PDE1B, FAM182B, GRN, SENP3, PTK2, FAM153A, PRY, NPY6RP, LINC01711, MTR, SLC28A3, PPP1R3A, MC2R, CMKLR1, ATP1B4, OCLM, ZNF221, CEP85, TMEM51, UCP3, TTC22, DLD,
PTPRN, SEL1L, C8ORF60, MICU1, GPR12, NCR1, SLC66A3, CACNA1S, WASHC5, KIR2DL3, DCTD, HNRNPA2B1, DRD5, ACOT11, GP6, NDUFA5, CBLN1, LOC100507284, INPP1, CABP5, PKNOX2, SIKE1, ART1, TUB, DNAJC8,
TNS2, RIPPLY3, ALOX12P2, GSN-AS1, CA5B, ATG10, SP1, PCDHB1, KIAA1654, RNPS1, PDE4C, PPP2R5E, DMC1, TSPY1, APOBEC2, ACTN2, CACNB1, RO60, GPD2, RHPN1-AS1, AURKC, REG1CP, LDB3, ADAM5, OR7C1,
LOC100128640, JRK, PPY, OR52A1, TNK1, OR1D2, IL17A, OR5I1, SP3, IARS2, DIPK2B, MYBBP1A, COLEC10, PKM, RAP1GAP, KCNJ9, GJB4, USP24, CACNA1F, TPT1P8, LRRN2, CTNNA3, FAM106A, PRMT8, TCAP,
MAP3K2, NRAP, DAB1, PRSS1, ARR3, LOC80054, LPAR2, CACNA1G, COX6A2, BAG3, CCDC177, KRT36, PHC3, KHDRBS2, OR12D3, HGH1, DOC2A, IFNA6, AIRE, MPL, SPIDR, SNX29, KIR2DS3, CSNK1G1, MYOZ3,
SPG21, RPL36A, INE1, TTLL5, HIVEP3, FSHR, MYL1, RYR1, SPIN2A, MARCHF7, ODAD2, L2HGDH, KLHL29, DCTN5, RNF185, CACNG5, TPM3, ERCC4, DUSP13B, FBP2, NEUROD6, PCDHA9, MUC6, DPF3, PRSS22,
AQP7, IL36R, KIR3DS1, SYPL1, RDH8, PRKG2, CFAP74, CNOT4, MADCAM1, RUSC1, CYLC1, MYOC, FAM224A, SERPINI2, POM121L2, DNAJC22, LRAT, SH3BP2, PIWIL1, SLC25A30, KLRD1, ATP4B, MTNR1B, CCKAR, PPP5C,
NUP88, AKIRIN2-AS1, DNAH3, SCN4A, EIF3E, ZNF257, MYL3, NHLH2, FLT1, ARHGEF2, ANKRD40, PCDHA5, KCNA2, ZNF208, KIR2DS2, KIR2DL1, SNTB2, HEATR1, FSTL4, RLBP1, CTRC, ERN2, ADRB3, SIGLEC7, LOC730227,
ZNF710, MTFR1, TRPA1, MIER2, KRT18, ZC3H7B, NSMAF, COX10, CDKL2, FLJ21369, CELA2B, GAST, C5AR2, PRPH2, ABCC9, GUCY1A2, RPS3A, ADGRG1, MIA2, WSCD2, TIMM9, MYF6, CNR2, LINC00652, ATF2,
MYL2, KIR2DS5, KIR2DS1, GRIP2, OSBPL7, CCL7, CD68, KCNE2, KIR3DL1, SLC1A7, OR1F2P, NEUROD4, RFX3, PALB2, TRBV10-2, CADM3, RPL15, SCTR, PRSS2, CD5, PNLIPRP1, PAX7, AKAP6, ADAM20, SPTBN5,
TREML2, VPS37A, IFNA10, RAB3GAP2, CPA2, CADPS, RPS15A, FOXJ2, UMPS, DUS4L, FAM76A, FRMD8, LOC647070, TBX6, G6PC2, GABRR2, GJB3, CCHCR1, CRYBG2, HNRNPA3, DCC, GJB5, SNTB1, NCKAP1
